Organism: Homo sapiens
Source: Enrichr library LINCS L1000 Chem Pert
Set type: genes differentially expressed after treatment with a drug or compound
Resource: https://clue.io/

Up-regulated or higher (62):
- AAK1 (AP2 associated kinase 1)
- ALDH7A1 (aldehyde dehydrogenase 7 family member A1)
- APBA1 (amyloid beta precursor protein binding family A member 1)
- APMAP (adipocyte plasma membrane associated protein)
- ARFIP2 (ARF interacting protein 2)
- ASAP3 (ArfGAP with SH3 domain, ankyrin repeat and PH domain 3)
- ASS1 (argininosuccinate synthase 1)
- C6orf62 (chromosome 6 open reading frame 62)
- CASKIN2 (CASK interacting protein 2)
- CCDC144A (coiled-coil domain containing 144A)
- CDC14A (cell division cycle 14A)
- CDC14B (cell division cycle 14B)
- CENPS (centromere protein S)
- CMPK1 (cytidine/uridine monophosphate kinase 1)
- CNOT3 (CCR4-NOT transcription complex subunit 3)
- COPS7B (COP9 signalosome subunit 7B)
- CPNE3 (copine 3)
- CSGALNACT2 (chondroitin sulfate N-acetylgalactosaminyltransferase 2)
- CTBP2 (C-terminal binding protein 2)
- CTNNA1 (catenin alpha 1)
- CYP1B1 (cytochrome P450 family 1 subfamily B member 1)
- CYP2A6 (cytochrome P450 family 2 subfamily A member 6)
- DAG1 (dystroglycan 1)
- DDX47 (DEAD-box helicase 47)
- DNMT1 (DNA methyltransferase 1)
- DST (dystonin)
- EHD4 (EH domain containing 4)
- EIF4B (eukaryotic translation initiation factor 4B)
- ENPP1 (ectonucleotide pyrophosphatase/phosphodiesterase 1)
- EP300 (EP300 lysine acetyltransferase)
- FASTKD5 (FASTK mitochondrial RNA regulator 5)
- FPGS (folylpolyglutamate synthase)
- FZD9 (frizzled class receptor 9)
- GFPT1 (glutamine--fructose-6-phosphate transaminase 1)
- GOLGB1 (golgin B1)
- GSTZ1 (glutathione S-transferase zeta 1)
- HLA-DRA (major histocompatibility complex, class II, DR alpha)
- HSPH1 (heat shock protein family H (Hsp110) member 1)
- IGHM (immunoglobulin heavy constant mu)
- IL16 (interleukin 16)
- IL27RA (interleukin 27 receptor subunit alpha)
- ITGA7 (integrin subunit alpha 7)
- LARP1 (La ribonucleoprotein 1, translational regulator)
- MBNL1 (muscleblind like splicing regulator 1)
- MCOLN1 (mucolipin TRP cation channel 1)
- NFIB (nuclear factor I B)
- NOLC1 (nucleolar and coiled-body phosphoprotein 1)
- OGFRL1 (opioid growth factor receptor like 1)
- PLS1 (plastin 1)
- PNLIPRP2 (pancreatic lipase related protein 2 (gene/pseudogene))
- PPIL2 (peptidylprolyl isomerase like 2)
- PPP2R5B (protein phosphatase 2 regulatory subunit B'beta)
- PROM1 (prominin 1)
- RASA1 (RAS p21 protein activator 1)
- RBMS1 (RNA binding motif single stranded interacting protein 1)
- RENBP (renin binding protein)
- RETREG2 (reticulophagy regulator family member 2)
- RNH1 (ribonuclease/angiogenin inhibitor 1)
- SLC2A6 (solute carrier family 2 member 6)
- STK10 (serine/threonine kinase 10)
- TMEM230 (transmembrane protein 230)
- YWHAE (tyrosine 3-monooxygenase/tryptophan 5-monooxygenase activation protein epsilon)

Down-regulated or lower (57):
ACTR2, ADD3, ALDH6A1, APOBEC3G, ARID5B, ARIH2, ASGR1, ASMTL-AS1, ATP6V0C, ATRX, BGN, BUB1, CACNA1G, CACNG2, CCDC25, CD44, CD84, CDC40, CDHR5, CDK10, CFLAR, CHRNG, CISD1, CLOCK, CREB3L1,
CYP4A11, DAXX, DDX17, DMAC2L, DNAJC16, DUSP4, EBF2, FN1, GABRB3, GMNN, HDC, IGFALS, ITM2B, JMJD6, KAZALD1, KIF18B, KLRC3, LYRM1, MVB12B, NOX4, NPRL3, PGRMC1, PHKG2, PSD4, PTPRF,
RFX5, TUBB6, UBE2L6, UFM1, XBP1, ZNF287, ZRSR2

Gene list: CPC020 HA1E 6H-BRD-K11558771-10.0
